nordihydroguaiaretic acid-524
Homo sapiens, Harmonizome dataset CMAP Signatures of Differentially Expressed Genes for Small Molecules

Set type: small molecule perturbation
Association: gene-small molecule associations by differential expression of gene following small molecule perturbation
Measurement: gene expression by microarray

Increased expression (98):
A4GALT A4GNT ADAM22 AKIP1 APAF1 ARHGAP33 ARRB2 ATP6V0A1 CCPG1 CCSER2 CDK5RAP2 CFAP70 CNGA1 DDX24 DTX3 EGFL7 EHD1 ENTREP2 FARP1 FBXO31 FGD6 FOXA2 FUZ G3BP2 GIT2
GLRA2 GPR137 GRIP2 GSK3A GSTT1 H2BC7 H3C8 HIVEP3 HTR4 IGFBP5 IGHM KHSRP KIFAP3 KLF9 KRT7 L1CAM LUZP1 MBOAT7 MINK1 MIS18A MRPL35 MT1H MT1HL1 MVK NPFFR1
NPHP4 NR4A1 NXPH3 PAK1IP1 PCSK6 PIGV PODXL PPIL2 PRDM14 PRKAR1B PSMB9 PTK2B RARA RBX1 RIMS2 RUNDC3A SCN10A SDC2 SEMA6D SHFL SIGMAR1 SLC15A2 SLC2A8 SLC38A3 SLC7A7
SMAD3 SNCA SOX21 SRC SYNGR1 TBX10 TEX13B TG TMED9 TMEM140 TMEM53 TNFSF4 TNK2 TNN TOP3B TOR1AIP1 TP53I11 TSPAN32 TUB VARS1 WSB1 WTAP ZC3H13

Decreased expression (99):
ABCA5, ACADM, ADAMTS13, ADGRE5, AGRP, AIDA, ALAS1, ARB2A, ARHGAP5, ASTE1, ATF3, ATXN8OS, BAP1, BBOF1, BNC2, BRINP3, BTAF1, C1D, CADPS2, CCDC85C, CD48, CDC73, CDKN1B, CETN1, CHCHD3,
CLDN15, CPB1, CPOX, CRYBG3, CTSF, DCAF16, DGCR11, DIP2A, DNAJC12, EFNA3, ELMO3, ENTPD3, ENTPD7, ERCC4, EXTL2, FAR2, FGR, GAB2, GLB1L, GNG4, IGKV1D-13, IL22, ITGA5, KBTBD4, KRT38,
LEMD3, LMTK1, MAGT1, MALL, MAP3K6, METAP1, MEX3C, MINDY3, MOCOS, MRPL44, MTARC1, MYL12B, NMNAT2, NRGN, PADI1, PARG, PARM1, PCSK7, PFAS, PLCD1, PWP2, RAB33B, RBM47, RNF39, RSPH6A,
SAC3D1, SALL2, SETD4, SLC28A1, SLC35E3, SPEF1, STAT4, TBX21, THAP12, TMEM121, TMOD3, TNFRSF21, TRAPPC12, TSHB, TSPAN15, UBXN2B, USP20, VPS4B, VTCN1, WDR18, WDR44, WNT7A, YJU2B, ZBTB10
